Organism: Homo sapiens
Source: Enrichr library LINCS L1000 Chem Pert
Set type: genes differentially expressed after treatment with a drug or compound
Resource: https://clue.io/

Up-regulated or higher (33):
DSG2, GNB5, NAXD, AP1M2, CDH3, CDK2, ADH5, COL19A1, ARHGAP28, BATF, CIZ1, TMEM230, CFAP45, CBFA2T2, CLTA, SNCA, CEP76, MFNG, DLGAP4, CHRDL1, ABL1, EP400, ENPP1, LOXL1, CDC14B,
BCR, ASRGL1, NOTCH1, CLCN7, CACYBP, DNAJC9, CA12, CDHR1

Down-regulated or lower (8):
ALDH4A1, FMO2, CIB2, PAX8, JMJD6, CAPNS1, DNASE2, COPS8

Set: CPC008 PC3 24H-dm-55-3 brd-k81592585-10.0
